# BRD-K57282030_JW-7-24-1_HA1E_24_h_1.11_um

Organism: Homo sapiens
Source: Harmonizome dataset LINCS L1000 CMAP Signatures of Differentially Expressed Genes for Small Molecules
Set type: small molecule perturbation
Association: gene-small molecule associations by differential expression of gene following small molecule perturbation
Measurement: gene expression by L1000 assay

Increased expression (52):
ADA2, FCGBP, FEZ1, PTPRE, GADD45B, SPINT2, 1060P11.3, HES1, DUSP5, MYC, ANGPTL2, UXT, INHBA, CXCR4, SPINK4, HMGB3, JAM3, IER5, CDKN1A, DKK1, BGN, DUSP1, ANK3, ALDH5A1, HSPA2,
DDAH1, SLC25A6, CXADR, NUDT11, MUC2, FRZB, TXNIP, ABCA1, GSN, HPGD, CD14, HOXD1, TMSB15A, CTSK, CD55, IRS2, ARMCX1, LPCAT1, PNMA2, XIST, SERPINF1, EDN1, APOC1, WDR13, TIMP3,
NR4A2, HSD17B2

Decreased expression (57):
PHGDH, TGFBR2, PSAT1, IFI44L, MSMO1, SLC7A5, GCLM, LMNA, IGHD, SQLE, TXNDC9, DDIT4, UCHL3, SPAG4, FAH, DHCR24, ENPP1, P4HA1, SLC39A14, SCD, NIBAN1, PGM1, TARS1, P4HA2, SCARB1,
PAX8, BAG2, SLC16A3, SRPRB, ALDOC, MAL, ITPR1, PSMD14, SMYD3, HEXIM1, GBE1, GLIPR1, CLU, FASN, IGFBP3, BST2, PGK1, ADM, HAT1, INSIG1, PCOLCE2, SRGN, FAM162A, HILPDA, KRT4,
IGFBP5, PLOD2, CXCL8, ALB, BNIP3, COL9A3, AK4
